Gene set: BRD-A45498368_WYE-125132_HME1_3_h_0.12_um
Species: Homo sapiens
Database: Harmonizome dataset LINCS L1000 CMAP Signatures of Differentially Expressed Genes for Small Molecules
Set type: small molecule perturbation
Association: gene-small molecule associations by differential expression of gene following small molecule perturbation
Measurement: gene expression by L1000 assay

Increased expression (57):
- ABCA1 (ATP binding cassette subfamily A member 1)
- ABCA8 (ATP binding cassette subfamily A member 8)
- AHNAK (AHNAK nucleoprotein)
- ALDH1A3 (aldehyde dehydrogenase 1 family member A3)
- ANXA1 (annexin A1)
- APOD (apolipoprotein D)
- ARAP2 (ArfGAP with RhoGAP domain, ankyrin repeat and PH domain 2)
- ARHGAP29 (Rho GTPase activating protein 29)
- ARID5B (AT-rich interaction domain 5B)
- ATF3 (activating transcription factor 3)
- CADM1 (cell adhesion molecule 1)
- CBLB (Cbl proto-oncogene B)
- CCN2 (cellular communication network factor 2)
- CCNB1IP1 (cyclin B1 interacting protein 1)
- CCNG2 (cyclin G2)
- CHIC2 (cysteine rich hydrophobic domain 2)
- CXCL12 (C-X-C motif chemokine ligand 12)
- CYP1B1 (cytochrome P450 family 1 subfamily B member 1)
- DCN (decorin)
- DKK1 (dickkopf Wnt signaling pathway inhibitor 1)
- DLK1 (delta like non-canonical Notch ligand 1)
- DNAJB2 (DnaJ heat shock protein family (Hsp40) member B2)
- EPAS1 (endothelial PAS domain protein 1)
- FOSB (FosB proto-oncogene, AP-1 transcription factor subunit)
- GMDS (GDP-mannose 4,6-dehydratase)
- GOLGA8A (golgin A8 family member A)
- GOLGA8B (golgin A8 family member B)
- GPM6B (glycoprotein M6B)
- GPX3 (glutathione peroxidase 3)
- HBP1 (HMG-box transcription factor 1)
- HMGA1 (high mobility group AT-hook 1)
- HMGB2 (high mobility group box 2)
- ICAM1 (intercellular adhesion molecule 1)
- IFITM1 (interferon induced transmembrane protein 1)
- IGFBP5 (insulin like growth factor binding protein 5)
- IL6 (interleukin 6)
- IL6ST (interleukin 6 cytokine family signal transducer)
- ITPR3 (inositol 1,4,5-trisphosphate receptor type 3)
- KLF6 (KLF transcription factor 6)
- KLHL21 (kelch like family member 21)
- MET (MET proto-oncogene, receptor tyrosine kinase)
- MMP2 (matrix metallopeptidase 2)
- MYOF (myoferlin)
- NUPR1 (nuclear protein 1, transcriptional regulator)
- PEG3 (paternally expressed 3)
- PNKP (polynucleotide kinase 3'-phosphatase)
- PPP1R15A (protein phosphatase 1 regulatory subunit 15A)
- PTGS2 (prostaglandin-endoperoxide synthase 2)
- SERPINA3 (serpin family A member 3)
- SPOCK1 (SPARC (osteonectin), cwcv and kazal like domains proteoglycan 1)
- SUCLG2 (succinate-CoA ligase GDP-forming subunit beta)
- TGIF1 (TGFB induced factor homeobox 1)
- TM4SF1 (transmembrane 4 L six family member 1)
- TSC22D3 (TSC22 domain family member 3)
- VCAM1 (vascular cell adhesion molecule 1)
- WIF1 (Wnt inhibitory factor 1)
- ZIC1 (Zic family zinc finger 1)

Decreased expression (32):
1060P11.3, AKR1C3, ALB, ALDOB, CA12, CDC25A, CEACAM5, CEACAM6, CEACAM7, CSTA, CXADR, DDIT4, GATM, ITM2C, JMJD6, KRT13, KRT5, LAPTM4B, LY75, MRPS2, NAT1, NOP16, OLFM4, PI3, PPP1R3C,
RRS1, SPINK5, SPRR1A, SPRR2B, SPTSSA, TIGAR, YTHDF1
